Organism: Mus musculus
Source: Enrichr library Gene Perturbations from GEO
Set type: genes differentially expressed after knockdown, knockout, mutation or overexpression of the named gene
Resource: http://www.ncbi.nlm.nih.gov/geo/

Up-regulated or higher (334):
1300002E11Rik, 1810062O18Rik, 2310007O11Rik, 2610007B07Rik, 2810021J22Rik, 2810416G20Rik, 4122401K19Rik, 4831407H17Rik, 4933433F19Rik, 4933439C10Rik, 8430429K09Rik, 9130024F11Rik, 9330179D12Rik, 9430047L24Rik, 9530057J20Rik, A430108G06Rik, A830021K08Rik, A830021M18Rik, A930026I22Rik, Dcc, Abra, Adcy6, Adgrg6, Adprs, Afap1l1,
Aga, AI464196, AI504432, AI836737, AI844685, Akap5, Aldh1a7, Alk, Ankrd33b, Ankrd35, Ankrd37, Antxr1, Anxa11, Apol7c, Apol8, Appl2, Ark2n, Asb11, Atg4a, Atp23, B2m, B3gnt2, Batf3, BB187676, Bbs2,
BC022960, Bcl2l11, Bmper, Bok, C030007I01Rik, C030009J22Rik, C79468, Hpca, Cadps2, Camk2n2, Cbln2, Cbln4, Ccl21a, Ccn1, Ccnd1, Cd164l2, Cd302, Cd68, Cdh20, Cdh22, Cdh4, Cdh9, Cdr2, Cerk, Chn2,
Chrac1, Chst11, Cldn11, Cldn23, Clic4, Cntln, Coch, Col25a1, Col6a1, Col6a2, Col8a1, Cpeb1os1, Cpne5, Cpne9, Crtac1, Csgalnact2, Ctdp1, D030029J20Rik, D130084N16Rik, D4Ertd298e, Dclk3, Ddb2, Ddit4, Dennd4c, Dguok,
Disp1, Dkkl1, Dmkn, Dock10, Dusp4, Epop, Ermn, F12, F2r, Fars2, Fbxl4, Fbxo32, Fbxw17, Fhad1, Fkbp9, Flrt3, Fndc5, Fos, G0s2, G530011O06Rik, Gask1b, Gbe1, GM10114, Gm13629, Gm15867,
GM17456, Gm17508, GM19550, GM19879, Gm2192, Gm21953, Gm38457, Gm3893, Gm4988, Gm5859, Gnptg, Gpc5, Gpx7, Grhpr, Grm1, Gsg1l, Gsta4, H2-M3, H2-T23, Hes1, Hmgb1l, Hmgb3, Hnrnph3, Hoatz, Hook2,
Hpse, Hs3st1, Hsd11b1, Hunk, Ier5l, Ing2, Inpp5a, Isoc1, Jun, Kcng2, Kcnk2, Kcnn1, Kcnt1, Kctd16, Lamb3, Lce1b, Lgr5, LHFP, Lhx2, Limch1, Lin7a, Lmo4, LOC100310, LOC100505087, LOC100505161,
Lpin1, Lrp12, Lypd6b, Macrod1, Mal, Man2a1, Manba, Med27, Medag, Mid1ip1, Mir100hg, Mkx, Mlh3, Mobp, Mog, Mag, Mthfd1l, Myh7b, Myo1b, Myo5c, Nek7, Nell1, Nexn, Nfil3, Nkain4,
Arc, Cnp, Nptx1, Nsmce3, Ntsr1, Obscn, Olfm1, Olfm3, Olig1, Opalin, Pafah1b3, Pamr1, Pbx3, Pcdhb20, Pcdhb3, Pcsk7, Pde8b, Pde9a, Pdhx, Pdp1, Pdzrn3, Penk, Pex12, Pir, Plcd3,
Plcxd3, Plp1, Pm20d2, Pmaip1, Pnpla7, Polr1has, Pop4, Ppfibp2, Ppm1m, Ppp1r14a, Prex1, Mbp, Prorsd1, Prss23, Psph, Ptgds, Ptgfrn, Ptgr3, Pus1, Pvalb, Tns1, Rab34, Rab39b, Rai2, Ramp1,
Rasgef1b, Rasl10a, Rbbp9, Rcan2, Rell1, Rims3, Rmp24, Rnaseh1, Rnf152, Rnf182, Rnh1, Rora, Rps4l, Rras, Ryr1, Sat1, Scn5a, Secisbp2, Sema4c, Septin9, Sertm1, Shb, Shd, Shisa6, Silc1,
Slc12a8, Slc17a6, Slc20a1, Slc24a2, Slc24a3, Slc24a4, Slc25a20, Slc26a4, Slc6a16, Slc7a3, Sorbs2, Sorcs3, Spdyaos, Sptssb, Supt3, Syt12, Tafa2, Tcf7l1, Tekt5, Tesc, Timm21, Tiparp, Tmbim1, Tmcc2, Tmem150c,
Tmem232, Tmt1b, Top1mt, Tox3, Trf, Trhde, Trpv6, Tsen15, Tshz1, Tshz2, Tshz3, Tspan12, Tuba8, Txndc16, Ubash3b, Ubxn1, Unc5d, Vegfc, Vgll3, Vgll4, Vwc2l, Wdr90, Zc3h6, Zcchc10, Zdhhc22,
Zfp110, Zfp296, Zfp408, Zfp536, Zfp566, Zfp94, Zfyve16, Zmat4, Zswim7

Down-regulated or lower (265):
Cygb, LOC100505027, Fa2h, Kctd11, Sema4g, Tubb2b, Wdr83os, Srl, BB116930, Kantr, 1110002E22Rik, Cpne6, Panct2, Stbd1, Zfp605, Pappa2, Spata6l, Matn2, Crip2, P2rx5, Rph3al, Krt80, Wfdc18, Slc35f2, E030016H06Rik,
LOC100503611, Opn3, Dtx4, A030003K21Rik, Serpina1a, 1700008F19Rik, Tmem87a, Hmgn5, S100a10, B930025B16Rik, Cdr1os, Blnk, Actl6b, Mir100hg, Tfe3, Ifitm1, Zfp667, 9230114K14Rik, Dhcr7, Cdc25c, Ctsk, Mpeg1, Cda, Abhd14b, Ppp1r1a,
1200015M12Rik, Jph1, Ptgr1, 4930546C10Rik, Map3k6, 4930542D17Rik, BC023969, Shroom4, 1500032P08Rik, Cdrt4os1, Serac1, Mrap2, Tmem40, Mup10, Pou3f4, Cfap300, Rnd1, Ppip5k2, Liat1, Mapk7, Foxi1, Arhgef26, Fxyd7, Rab38, C030011L09Rik,
3830612M24, 2610027H17Rik, Hycc1, Large1, Rem2, Fzd10os, 1700048F04Rik, Cacnb3, Gm4432, GM10083, Lgi1, E430024C06RIK, Necab1, 5730409N24Rik, Gm20754, Hpcal4, Ap1s3, Prkcg, Mup5, 9230108I15Rik, 5930433N17Rik, Rab39a, Cdk18, C230011H18Rik, Ovol2,
Doc2b, Tff3, Efnb3, 3930401B19Rik, Htr4, DXErtd242e, Cd99l2, GM11237, Sprr2k, Ccn3, Rspo1, Pcdhb9, Krt2, Pgam2, Coro2a, Fev, Flrt1, Dbndd1, Ccn2, Lig1, Ahrr, Ceacam9, Glra2, Nrg1, Dgcr2,
6530409C15Rik, Mas1, Gpld1, Hpcal1, 4930423K06Rik, Pou2f3, Haus3, Pcolce2, Mdfic, Fam20a, Cnih2, Tmem247, Slc16a2, Serpina3n, Flot2, 1110018N20Rik, Pdgfb, Adcy1, Myo16, Cd46, E230012J19Rik, 1110046J04Rik, Mapk3, Necab3, Mpzl3,
Spata31d1d, Kctd15, Coq8b, Fezf2, C630016I17Rik, Lrrc75a, Cwh43, Pcdh19, Abhd1, Grp, Defa4, Erich6, Thsd7a, Efcab10, 6430711C07Rik, Nsg2, Krt1, 2210017G18RIK, Slc29a4, Gm4349, Pla2g4e, Fstl5, Pprc1, H2-DMa, Cstdc2,
LOC102635639, Krt77, Ramp3, Lmo1, Synpr, BB557941, Lce1c, Csf2rb, Syt17, Dner, Ccl1, Miat, Cyp26a1, Serpinb9b, Scn3b, Adamtsl5, Chic1, Cdca5, Relb, Popdc3, Gm17733, Myrf, Syt4, Cntn6, Gm16489,
Hhatl, Atp7a, Scube2, Spink10, Xlr3b, Cacna1g, Rimbp2, Celf6, Phyhip, Acvr1c, Cfap90, Usp6nl, Zfp960, Morc2b, Tmem132d, Sprr1b, Mgp, Maob, U90926, Rbm15, Gpr176, Slco3a1, Cyp2c54, Grm3, Plxna4,
5330431K02Rik, Syce2, Myh7, Arhgdib, 4922502B01Rik, Rgs10, Trim36, Cfap95, Otx1, Ldoc1, Csdc2, Tac1, Susd2, Carlr, Cartpt, Dio3os, Cgref1, Ctxn1, 6430537K16Rik, Zhx2, Mpp2, Spry3, Spag4, Ptpn9, Cbr3,
AI429214, Mup7, Qrfpr, Trhr2, Rasal1, Birc5, Trpv2, B230104F01Rik, Igkv12-46, Spink8, Rab29, Aaas, Hsd17b10, Slc17a7, Spock3

Gene list: Mecp2 KO mouse GSE8720 sample 2415
Study: GSE8720
